3d EE
Rattus norvegicus, Enrichr library TG GATES 2020

Set type: genes differentially expressed in rat or human cells and tissues after a compound
Resource: https://toxico.nibiohn.go.jp/english/

Genes (931):
Slc30a3, Pld4, Arsa, Ipo4, Prlr, Ces1c, Pla2g2a, Cldn25, Pnkd, Lpxn, Rpl6, Mboat2, GM11808, Ceacam1, Net1, Hsd11b1, Tspan31, Gstm7, Inhba, Tatdn3, Lama3, Nectin2, Tmod1, Pdgfra, Arhgap42,
Fkbp11, Pabpc1l2a, Borcs8, Mt2, Lepr, Pgrmc2, Slc66a3, EIF3J1, Mdm2, Gask1b, Npdc1, Cks2, Polr3g, Prkag2, Rabggtb, Crem, Ca3, Dhrs3, Pitrm1, Gprc5c, Rint1, Zscan26, Psmg4, Zfas1, Rab3d,
Pla2g6, Rcc2, Polr3k, Sardh, Arrdc2, Prpsap1, Chmp4c, Nifk, Ca2, Dap, Lrp5, Ywhah, Impdh2, Fkbp4, Kifc3, Ldhd, Cct2, Stard13, Prss23, Jun, Hyou1, Id4, Fem1b, Insig2, Nfib,
Fbxo33, Aebp2, Nucleolin, Hycc2, Nsa2, Tlcd4, Csrp1, Cyp26b1, Rps11, Dus1l, Trmt10b, Pex11a, Abcg2, Nucb1, Gpatch4, Plec, Ampd2, Adgre5, Sec14l2, Mbtps1, Rgs3, Gadd45g, Ebna1bp2, Ncald, LOC102550606,
Ptprf, Rpl13a, Stat2, Ifrd1, Crip1, Slc22a1, Ipo5, Gnb5, Eps15, Fkbp1a, Klf4, Umps, Nutf2, RPS3A1, Rundc3a, Ube4a, Rnpepl1, Mrpl9, LOC102546992, Dact1, Nuf2, Nabp1, C1S1, Ptrh1, Prc1,
Pamr1, Anxa7, Cenpf, Kif23, Sox18, Csad, Nus1, Ifi44, C4bpa, Sgcb, Rpl22, Etnk2, Spg7, Srxn1, Uqcrc2, Utp6, Amy1, Tmem41a, Zfp593, Ninj2, Col1a2, Tsku, Them7, Ino80c, Slc27a5,
Pxylp1, Igfbp3, LOC100910424, Srpk1, Nfic, Hmgcs1, Rtn4rl2, Extl1, Rrs1, Vps37b, Casp3, Lurap1l, Crat, Nagk, Tmem41b, Paqr9, Ifi27l2a, Tep1, Acot2, Adss1, Spock1, Slc25a48, Sult2a6, Capn1, Aqp11,
Tmem97, Ubash3a, Tmem158, Lrp1, Got1, Mmp15, Tsc22d1, Adora1, Ddx21, Rb1, C4bpb, Fam89a, RPL31-PS25, Bdh1, Gys2, Iars1, Ces1d, Cdk1, Rhbdf1, Cant1, Slc25a23, Rac2, Mybbp1a, Rpl34, Aprt,
Cc2d1b, Slc13a4, Ksr1, Gas5, Zfp655, Nnmt, Paqr7, Agfg1, Ier2, Fundc2, Obp3, Gls2, Med9, Usp18, Cd320, Arhgap26, Rab30, Fam110a, Dpy19l3, Smyd2, Slco1a1, Zpr1, Fam216a, Smpd3, Abcc3,
Cyp2e1, Pctp, Inmt, Hprt1, Decr2, Homer1, Cyp3a23-3a1, Gdf15, Zfp697, Rpl7, Pter, Rdh11, Tpm4, Ipo7, Dusp22, Fbln1, Cyp8b1, Foxa3, Osbpl8, Fads2, Krt18, Fuca1, Sppl2a, Scarb1, Axin2,
Nfia, Tirap, Ptp4a3, Mpeg1, Pgpep1, Pcsk9, Ptprd, Cyfip2, Ypel3, Epb41l1, Stat5a, Agtpbp1, Steap3, Tmem132e, Uroc1, Osgin1, Gars1, Trip11, Pmepa1, Tgm2, Irag1, Cela1, Gucy1b2, Tbc1d14, Cited2,
Cidea, Ier3, Mars1, Pmm1, Nol8, Ugt2b34l1, Rpl23a, Kng2, Amacr, Slco2a1, Aldh1b1, Cyb5r3, Stard4, Lipc, Gas6, Aurka, Mcrip2, Rcl1, Hexim1, Eif3g, Arpp19, Ppp2r2b, Srsf1, Ephx1, Rarres2,
Tomm6, Poteml2, Gnb1, Rpl18a, Il1a, Plpp2, Il18bp, Ccdc107, Nox4, Cyp26a1, Ttc36, Apex1, Ube2l6, Tspan33, Aspm, Slc7a7, Klk1c9, Caprin1, Nsdhl, Bzw1, Glrx2, Itga6, Leo1, Cep44, Irf6,
C1h10orf62, Col14a1, Arhgef28, Akr7a3, Eprs1, Fdft1, Hsdl2, Rps15, Glyatl2, Pgap2, Jund, Gatm, Rerg, Aimp2, Rdh5, Grtp1, Prxl2a, Cyp3a18, Rps24, Ifi30, Rtn4rl1, Myc, Prodh1, Slc25a13, Rpl18,
Chdh, Ccdc80, Cyp2d3, Hsp90ab1, Hmgcr, Fgl1, Nsun2, Slc25a17, Gng12, Cxcl12, 1700020N01Rikl, Cct5, Akr1b15, Txnrd1, Plekhb1, Aqp7, Mturn, Akap12, ZMIZ1OS1, Pelo, Echdc3, Ppp1r12a, Eif2s1, Nectin3, Dimt1,
Pdk4, Tmem50b, Klhl12, Anxa2, St6gal1, Ppan, Cinp, Tmem184c, Chac1, Sars1, Gar1, Nop16, Atp2b2, Brix1, Perp, Krt87, Rpl4, Rnf138, Cyp17a1, Slc25a15, Nudt4, Apoa2, Msh3, Bmp5, Cct6a,
Slc16a10, Acmsd, Hebp2, Sorl1, Degs1, Esrp1, Cyp2d4, Gjd3, Eef1e1, Mmp19, RT1-S3, Mlxipl, Nat8, Irak1, Prep, Srsf6, Lmcd1, CBM2, Anxa5, Rab27a, Srd5a3, Lyve1, Bcl2l10, Rhebl1, Bambi,
Mterf2, Spata2L, Ythdf2, Cyp51, Rcan2, Stac3, Mup4l1, Slco1a6, Id2, Pon1, Sgk3, Naxd, GM15772, Elovl1, Gldc, Aplnr, Iqgap3, C10h5orf15, St8sia3, Tlcd1, Slc22a30, Fabp7, Capn5, Acsm3, Cetn2,
Sfxn5, LOC684841, Arih1, Etfrf1, LOC102550246, Polr1f, Ablim3, Spns2, Eif3m, Csnk1g3, Rpl19, Tmbim7, Abcg8, Rpl12, Gpt2, Top2a, Eif4b, Ube2n, Lrpap1, Trib3, Hdac3, Lcmt1, Klhl2, Rab1b, Pmvk,
Bpnt1, Acat2, Nrarp, Klhl18, Cyp3a2, Cyp2a2, Nek6, Tp53inp2, Sult1b1, Cavin3, Zfp703, Sdc1, Asap1, Pold2, Bri3, Bub1b, Gnai3, Akr1c14, RT1-Ba, Rps15a, Fabp2, Slco1a4, Spin4, Naa10, Shank3,
Mest, Tmcc3, Rps3, Hsd17b2, Bdh2, Sdr42e1, Bco1, Nostrin, Camk1g, Fhip2a, Nt5e, Steap4, Plppr3, Krt10, Prss32, Hnrnpf, Cnn3, Wfdc21, Xdh, Zmiz2, Timp2, S100g, Slc6a9, Ajuba, Ddb1,
Lin7a, Slc5a1, Cib2, Dlgap1, Cdk8, Rnf217, Cfd, Acadsb, Fahd1, Bysl, Eif3k, Angptl4, Clybl, Pspc1, Col18a1, Tns2, Slc41a2, Gulo, Rps8, Adcy6, Lrp3, Abcc6, Cyp2j4, Sfxn1, Mbnl3,
Mical2, Bcl3, Eif4ebp1, Ccna2, Hyal3, Nedd4l, Slc40a1, Ywhaq-ps1, Nfe2l2, Cct4, Ect2, Gstt3, Zfyve9, Slc25a4, Rps5, B4galnt1, Tmem37, Armc10, Eif3d, Elk3, Arl6ip1, Fads1, Stxbp1, Rybp, Caprin2,
Abhd5, Cryab, Bdp1, Pdzrn3, Ak4, Clec4a1, Ech1, Trim24, Gstp3, Dhrs7, Oxsm, Bnip3, Raph1, Col6a1, Hsp90ab1-ps23, Wnk1, Cystm1, Vopp1, Hsd17b7, Reep5, Nop58, Spink1, Slc31a2, Rtn4, Ncoa5,
Zkscan1, Letm1, Stat5b, Myo7a, Socs1, Inhbc, Tnfrsf12a, Atp1a1, Ppm1k, Txndc17, Sult1e1, Ptprs, Eif3a, Cabcoco1, Itgb1, Akr1b7, Emc6, Slc10a1, Dcun1d2, Mme, Rbfa, Pm20d2, Gstk1, Nhlrc3, Hes1,
Afmid, Phb2, Ldlr, Nrep, Gbp7, Sult1a1, Pa2g4, Rbp7, Dync2h1, Pdgfrb, Kdm5c, Abcg5, Cxcl9, Nol3, Myh7b, Prps1, Eif2s2, C1rl, Man1a1, Cited4, Slc13a3, Arhgap18, Lamc1, Bzw2, Map1lc3a,
Fkbp5, Adam8, Apol9a, Rpl23, Orm1, Jcad, Gse1, Eva1a, Nrdc, GM20498, Agmo, Fbxo46, Idi1, Bcl6, Slc7a1, Rps23, Afp, Selenop, Rarb, Pfkfb1, Ociad2, Prkch, Adra2a, Asns, Mapk1,
Dtymk, Apoa4, Rmdn2, Sesn2, Pvalb, Apcs, Epcam, Sez6, Dhcr7, Dbi, Slc22a23, Spryd7, Abcb1a, Elapor1, Fmo1, Urad, Tacc3, Grb7, Ube2c, Fpgs, Tent5a, Slc30a10, Lgsn, Spc25, Cyp4f4,
MUP8, Mxd4, Aldh1a7, Snx11, Gmps, Ctps1, Abhd1, Inhbb, Abcb9, Galk1, Rasgef1b, Marveld1, C1qb, LOC501038, Col3a1, Rem2, Fam114a1, Prkar2a, C2h4orf46, Sptan1, Nr0b2, Vrk1, Pah, Slc45a3, Tmem98,
Dock7, Racgap1, Cox7a2l, Ugdh, Slc22a8, Rb1cc1, LOC102554026, Zwint, Tomm70, Ankh, Igfbp2, Cyp7a1, App, Pip4p2, Psmb9, Traf4, Lpin2, Pdcl3, Tcf7l1, Mlec, Ybx3, Timm8a1, Abi3bp, Dact2, Dhx58,
Cyp2j3, St6galnac4, Ifi44l, Mreg, Psma7, Tkt, Kiaa0040, Isyna1, Acsm2, LOC102549726, Nolc1, Serpinb6b, Rpl27a, Hfe, Tm7sf2, Acot4, Rpl35, Gnl3, Lox, Adipor1, Apon, Dst, Ethe1, Ostn, Cpt2,
Gtf2h1, Limk2, Sigirr, Apmap, Ccdc127, Fcna, Pabpc1, B2m, Psmb7, Asgr1, Sds, Rbm5, Mnat1, RGD1559600, Ccnb1, Hes6, S1pr1, Sgo1, Dpcd, Nat8f4, Pla2g12a, Ticam1, Kif20b, Vegfa, Pigm,
Foxa2, Rplp0, C11h21orf91, Eif3f, Sh3glb1, Myo18a, Eif2a, Rps16, Mphosph8, Bcl2l11, Slc4a4, Adcy10, Slc34a2, Tomm20, Fkbp8, Ccdc120, Cav2, Mgst2, Slc16a6, Ncln, Kmt2e, Mpc1, Sgpl1, Tnfrsf9, Acsl1,
Itpka, Ltbp1, Reep6, Mmp24, Zdhhc2, Ifi35, Plin3, Echdc1, Zfp496, Slc60a2a, Mmp2, Aifm2, Selenow, Pabpc4, Ppp2r5e, Acot9, Slc17a2, Flvcr2, Nap1l1, Sdc4, Nqo2, RT1-Da, Atoh8, Cyp1a2, Cryl1,
Fgfr3, Stau2, Wipi1, Serpine2, Flcn, Mknk2, Ugcg, Myo1c, Fgd5, Sqle, Apoc4, Fam117b, Tmem86a, Htatip2, Naca, Rangrf, Klc1, Nop2, Lifr, Gpr141, Rasd2, Gpr137b, Cyp2c13, C1qbp, Tmem140,
Aldh1a3, Trip6, Hacl1, Igfals, Bmf, Tbcel, Plaat3, Prkcb, Gde1, B4galt5, Eif2s3, Pcmtd1, Uba7, Pomgnt1, Gpam, Serpina6, Acer3, Ctr9, Xpot, Map7d1, Nop53, Slc6a6, Hmgn3, Nfkbiz, Ap3d1,
Kctd11, Mecr, Msmo1, Spring1, Cyp3a9, Olr59, Rpl27, Rplp2, Tsc22d3, Eef1g, Polr1d, Lmnb1, CRXOS, Exosc5, Gsta3, Tinf2, Dpt, Dtd1, Ddc, Psmb8, Mcl1, Lrat, C9h6orf141, Zdhhc23, Qsox1,
Ghrl, Gjb2, Adora2b, Mgat4b, Cgref1, Slc6a13
